CPC018 MCF7 24H-t 0070907-10.0
Homo sapiens, Enrichr library LINCS L1000 Chem Pert

Set type: genes differentially expressed after treatment with a drug or compound
Resource: https://clue.io/

Up-regulated or higher (48):
- FNDC4 (fibronectin type III domain containing 4)
- DHRS9 (dehydrogenase/reductase 9)
- BATF (basic leucine zipper ATF-like transcription factor)
- AK2 (adenylate kinase 2)
- ARID4B (AT-rich interaction domain 4B)
- ITGA8 (integrin subunit alpha 8)
- APEH (acylaminoacyl-peptide hydrolase)
- CBFA2T2 (CBFA2/RUNX1 partner transcriptional co-repressor 2)
- ERLIN1 (ER lipid raft associated 1)
- CDC20 (cell division cycle 20)
- CYP2A7 (cytochrome P450 family 2 subfamily A member 7)
- CXCL11 (C-X-C motif chemokine ligand 11)
- ERGIC3 (ERGIC and golgi 3)
- DNAJB4 (DnaJ heat shock protein family (Hsp40) member B4)
- ARHGAP28 (Rho GTPase activating protein 28)
- DBH (dopamine beta-hydroxylase)
- PLPBP (pyridoxal phosphate binding protein)
- BNC2 (basonuclin zinc finger protein 2)
- TANC2 (tetratricopeptide repeat, ankyrin repeat and coiled-coil containing 2)
- CACYBP (calcyclin binding protein)
- NOTCH1 (notch receptor 1)
- CRB1 (crumbs cell polarity complex component 1)
- ZWINT (ZW10 interacting kinetochore protein)
- HLTF (helicase like transcription factor)
- NAXD (NAD(P)HX dehydratase)
- KDM3A (lysine demethylase 3A)
- DPYD (dihydropyrimidine dehydrogenase)
- DSG2 (desmoglein 2)
- CCDC6 (coiled-coil domain containing 6)
- CA12 (carbonic anhydrase 12)
- BRD3OS (BRD3 opposite strand)
- EIF1AX (eukaryotic translation initiation factor 1A X-linked)
- ZWILCH (zwilch kinetochore protein)
- CLCN7 (Cl-/H+ antiporter 7)
- PTK2B (protein tyrosine kinase 2 beta)
- GMNN (geminin DNA replication inhibitor)
- DLGAP4 (DLG associated protein 4)
- EP400 (E1A binding protein p400)
- ALOX5AP (arachidonate 5-lipoxygenase activating protein)
- BET1 (Bet1 golgi vesicular membrane trafficking protein)
- BTBD1 (BTB domain containing 1)
- EPN2 (epsin 2)
- CDHR1 (cadherin related family member 1)
- CCL19 (C-C motif chemokine ligand 19)
- CASP10 (caspase 10)
- RADX (RPA1 related single stranded DNA binding protein, X-linked)
- TALDO1 (transaldolase 1)
- CYP4A11 (cytochrome P450 family 4 subfamily A member 11)

Down-regulated or lower (13):
ALPL, C11orf71, C1orf35, CCDC59, CCNB1, CPN2, CYP51A1, ERBB3, GABRR2, IL17RC, PRCP, STAMBP, TBPL1
